CPC017 NPC 24H-w-9 hydrochloride-10.0
Homo sapiens, Enrichr library LINCS L1000 Chem Pert

Set type: genes differentially expressed after treatment with a drug or compound
Resource: https://clue.io/

Up-regulated or higher (33):
ING1, ADAP1, IL12A, POU4F2, ADCYAP1, CFH, CTNNAL1, NTRK2, IL16, NPRL3, TAPBPL, SPICE1, NPHP4, CLCNKB, WFDC8, PPIA, IREB2, INF2, NRP1, TDRD3, DDB1, BTF3P11, CTSE, PPFIBP2, PATJ,
GNL3L, TFEB, FOXM1, NRXN2, KCNJ12, CDK1, NDUFS3, ZNF83

Down-regulated or lower (35):
ADCY2, ADSS2, AKR1C1, ATP2B1, C2, CASP2, CAV1, CD207, CD7, CENPC, CHD8, CMPK1, CORO1A, CPLANE1, CPNE3, DDX19A, DHRS2, DLEC1, DMP1, DPT, DYRK1B, EML3, FAM163A, GGA1, GMNN,
HMGCS1, LMF2, PIGB, PIN1, PLXND1, PNKP, RAI14, RSRP1, SENP6, USP7
